# BRD-A61825514_-666_HEPG2_6.0_h_10.0_um

Organism: Homo sapiens
Source: Harmonizome dataset LINCS L1000 CMAP Signatures of Differentially Expressed Genes for Small Molecules
Set type: small molecule perturbation
Association: gene-small molecule associations by differential expression of gene following small molecule perturbation
Measurement: gene expression by L1000 assay

Increased expression (63):
1060P11.3, ACKR3, ACSL5, ADM, ATF3, BHLHE40, BNIP3, BNIP3L, CCN2, CD300A, CD69, CDH11, CEP57, COL6A1, COL6A2, CXCL8, DDIT3, DDIT4, DEPP1, DUSP2, DUSP5, ENO2, FAM13A, G0S2, GBE1,
GOLGA8A, HILPDA, HK2, IER3, INSIG2, KDM3A, KLF10, KLF2, LAMP5, LAPTM4B, MAFF, MX1, MXI1, NDRG1, P4HA1, PDK1, PFKP, PGK1, PLOD2, PROM1, RGS1, RIOK3, RNMT, ROBO1, SERPINE1,
SLC16A3, SLC2A1, SLC2A3, SLC6A8, SPAG4, SRC, STK10, TMEM45A, TNFAIP3, TUSC3, VEGFA, ZFP36, ZNF586

Decreased expression (30):
- ABAT (4-aminobutyrate aminotransferase)
- ACSL1 (acyl-CoA synthetase long chain family member 1)
- ADI1 (acireductone dioxygenase 1)
- ALDH8A1 (aldehyde dehydrogenase 8 family member A1)
- AZGP1 (alpha-2-glycoprotein 1, zinc-binding)
- BASP1 (brain abundant membrane attached signal protein 1)
- CD24 (CD24 molecule)
- CLIC4 (CLIC family member 4)
- CPA3 (carboxypeptidase A3)
- CPS1 (carbamoyl-phosphate synthase 1)
- CYP1B1 (cytochrome P450 family 1 subfamily B member 1)
- DDX17 (DEAD-box helicase 17)
- DEFB1 (defensin beta 1)
- EIF5A (eukaryotic translation initiation factor 5A)
- FLRT3 (fibronectin leucine rich transmembrane protein 3)
- GRIA2 (glutamate ionotropic receptor AMPA type subunit 2)
- IKZF1 (IKAROS family zinc finger 1)
- IL17RB (interleukin 17 receptor B)
- INPP4B (inositol polyphosphate-4-phosphatase type II B)
- LSM5 (LSM5 homolog, U6 small nuclear RNA and mRNA degradation associated)
- MAP4K4 (mitogen-activated protein kinase kinase kinase kinase 4)
- MAP7 (microtubule associated protein 7)
- PDZK1 (PDZ domain containing 1)
- PLK1 (polo like kinase 1)
- RTN1 (reticulon 1)
- SOX9 (SRY-box transcription factor 9)
- SPEN (spen family transcriptional repressor)
- TPD52L1 (TPD52 like 1)
- TPSAB1 (tryptase alpha/beta 1)
- TPSB2 (tryptase beta 2)
